AA-50-HR61_10uM
Homo sapiens, Harmonizome dataset NIBR DRUG-seq U2OS MoA Box Gene Expression Profiles

Dose=10uM, Rifampin, RNA Polymerase (Bacterial) Inhibitors;Enzyme Inducers;DNA-Directed RNA Polymerase Inhibitors targeting NR1I2, SLCO1B1, POLRMT (Novartis, 135398735)

Link: https://pubchem.ncbi.nlm.nih.gov/compound/135398735
Set type: drug perturbation
Association: gene-drug perturbation associations by differential expression of gene following drug perturbation
Measurement: gene expression by RNA-seq

Increased expression (24):
ATOX1, RPL18A, UBC, NR4A2, CSNK2B, C19orf33, MYL6, NDUFA11, FAU, KRT17, MYL2, COX8A, GPC1, SCARA3, CRYAB, KISS1, SSR4, S100A6, RPP21, ARF5, RYR2, RPS9, BIN3, RPS5

Decreased expression (6):
- SLC25A3 (solute carrier family 25 member 3)
- ZNF410 (zinc finger protein 410)
- DHRS2 (dehydrogenase/reductase 2)
- MTPN (myotrophin)
- TIMM29 (translocase of inner mitochondrial membrane 29)
- PWP2 (PWP2 small subunit processome component)
